Organism: Homo sapiens
Source: Enrichr library LINCS L1000 Chem Pert
Set type: genes differentially expressed after treatment with a drug or compound
Resource: https://clue.io/

Up-regulated or higher (73):
ACO2 ACSL5 ACTB ACTL8 ADAM28 ALDH18A1 ANKRD2 APAF1 ARHGDIB ARHGEF40 ARMH3 ASB1 ATP9A B4GALT3 BAIAP3 BAX BTN2A1 BTN3A1 C9 CCL18 CCND2 CD47 CD84 CD86 CDC42BPA
CDH9 CDK1 CDKN2A CHIC2 CLCN6 COL5A1 COL5A3 CSNK1G1 DAXX DEGS1 DYNLL1 EAPP EHMT1 ELMO1 EVA1B FAM120A FERMT2 FGFR2 FRAT1 GFI1B GLI2 GMIP GPATCH3 GRK3 GUCA2B
HLA-DMA HROB IGHM ITGB5 JMJD6 KLHL21 LAGE3 MLLT11 ODR4 OXCT1 P4HA2 PLS1 PSME2 RPN1 SCP2 SLC37A4 SMIM7 STAT5B TFDP1 TIMM17B ZC2HC1C ZNF586 ZNF862

Down-regulated or lower (46):
ZNF839, POU3F2, SYTL2, KLK13, DLEC1, PRKCI, NRP1, CMAS, NR3C1, EPS15, BAG3, AQP9, RB1, ADRA1A, ARHGAP33, SIGLEC8, EHD2, IL22RA1, KRT16, KDM4A, PRDM5, IL12A, PPP2R5B, ZPBP, CASP1,
HBB, CLEC7A, ZP2, ARHGAP19, BIRC3, CCT8, MYO10, ZNF84, PPP2R5D, CUL9, ZRSR2, NPY4R, COCH, NPFFR1, CD40, ZNF132, GPD2, EIF5A, LMO4, DCAF11, TGFBR2

Gene list: CPC013 VCAP 24H-BRD-K05323277-10.0
